Gene set: Expressed differentially genes, PMC4408091 (Table1)
Species: Homo sapiens
Database: Enrichr library Table Mining of CRISPR Studies
Study: PMC4408091
Set type: hits from tables of published CRISPR screens

Genes (30):
ANOS1 BAIAP2L1 CDON COL9A1 CPNE4 CRYAB CTSC GINS3 H1-0 IFITM2 IFITM3 KCNF1 KIF4A KIRREL2 LCNL1 LINC00645 MTFP1 NPTX1 OBSCN PALM3 PCDH7 PCLAF PLA2G4A RTL1 SPOCK1
THBS2 THBS4 TIMP1 ZIC3 ZNF804A
